4-Hydroxytamoxifen 449459 human GSE26298 sample 3239
Homo sapiens, Enrichr library Drug Perturbations from GEO

Study: GSE26298
Set type: genes differentially expressed after treatment with a drug or compound
Resource: http://www.ncbi.nlm.nih.gov/geo/

Up-regulated or higher (401):
ABAT, ACP6, ADGRG1, AGR2, AGR3, AHSA1, ALDOA, ALYREF, ANP32B, ANXA9, AP1S1, ARL6IP1, ARL8B, ARMCX6, ARPC3, ARPP19, ATP5F1B, ATP5F1C, ATP5F1E, ATP5MC1, ATP5MC3, ATP5MF, ATP5MG, ATP5MJ, ATP5MK,
ATP5PD, ATP5PF, ATP6V1F, ATRAID, AURKA, BAG3, BLVRB, BNIP3, BOD1, BOLA2, BOLA3, BRIP1, C14orf119, C1QBP, C6orf62, CA12, CA2, CACYBP, CALM2, CBX3, CCNB1, CCNG1, CCT3, CCT7, CDC123,
CDC20, CDIPT, CDK1, CDK2AP1, CDKN3, CEBPB, CENPW, CEP15, CFL1, CHCHD1, CHCHD2, CHCHD3, CIAO2A, CIAO2B, CKS1B, CKS2, CLIC3, CMC2, CNIH1, CNPY2, COX16, COX4I1, COX5A, COX5B, COX6B1,
COX7A2, COX7A2L, COX7B, COX7C, COX8A, CXXC5, CYC1, DAD1, DAP3, DBI, DCTPP1, DDR1, DDX39A, DDX5, DEFB4A, DLG5, DLGAP5, DNAJA1, DPM1, DSTN, DTX3L, DYNLL1, DYNLT1, DYNLT3, EBPL,
ECI1, EDF1, EEF1B2, EIF3D, ELF1, ELOC, EMC2, EMC3, EMC4, ERH, ERP29, FAU, FBL, FIBP, FTL, FUCA2, GCSHP5, GET1, GFRA1, GGCT, GLA, GNPNAT1, GPD1L, GPX4, GTF3A,
GTF3C6, H2AZ1, H2BC12, H4C3, HACD2, HARS1, HAT1, HIF1A, HIGD2A, HINT1, HLA-DRB1, HLA-DRB5, HMGB1, HMGB2, HMGN3, HNRNPA2B1, HNRNPAB, HNRNPC, HPRT1, HSPA1A, HSPB1, HSPE1, IER3, IFI27, IFIT1,
IFIT3, IFITM1, IFITM2, IFITM3, ILF2, IRF2BPL, ISG15, ISOC1, JPT1, JTB, KARS1, KCNK6, KIF20A, KPNA2, KRT19, KRTCAP2, LAMTOR1, LAMTOR5, LAP3, LAPTM4A, LASP1, LDHA, LINC00052, LMNB1, LOC728825,
LSM7, MAD2L1, MARCKSL1, MDH2, MGST1, MICA, MICOS10, MIF, MIR1244-3, MMADHC, MORF4, MRFAP1, MRPL3, MRPL33, MRPS23, MRPS24, MUCL1, MYC, MYL12A, MZT2A, NAA20, NAA50, NACA, NAE1, NAP1L1,
NBPF11, NDUFA1, NDUFA12, NDUFA13, NDUFA3, NDUFAB1, NDUFB10, NDUFB11, NDUFB4, NDUFB9, NDUFS3, NDUFS5, NDUFV3, NEDD8, NHERF1, NHP2, NME1, NME1-NME2, NOL11, NOP10, NOP58, NPM1, NPTN, NRAS, NSA2,
OAS1, OAZ1, OLA1, OST4, OSTC, PAICS, PARK7, PCLAF, PCNA, PDCD10, PDIA6, PFN2, PGK1, PHB2, PKIB, PLK2, PLOD2, PLP2, PLSCR1, PNPT1, PODXL, POLR2G, POLR2I, POLR2J, POMP,
POP7, PPA1, PPIB, PPP1CC, PRC1, PRDX2, PRDX4, PRDX5, PRELID1, PRR11, PRXL2A, PSMA1, PSMA4, PSMA7, PSMB1, PSMB3, PSMB4, PSMB5, PSMB6, PSMC3, PSMD14, PSMD2, PSMG1, PTGES3, PTGR1,
PTMAP5, PTRH2, PTTG1, RAB5IF, RACGAP1, RAD51C, RAN, RAP2C, RASGRP1, RCC2, RPL10A, RPL13A, RPL14, RPL17, RPL18AP3, RPL19, RPL21, RPL22, RPL24, RPL26, RPL27, RPL29, RPL36, RPL36A, RPL36AL,
RPL4, RPL6, RPL8, RPLP0P6, RPS13, RPS14P3, RPS25, RPS26, RPS3, RPS5, RPS7, RPS8, RPS9, RPSA, RRM2, RTN4, RTRAF, S100A10, SEC13, SEC31B, SEC61B, SEC61G, SEM1, SET, SETD1B,
SF3B5, SFN, SKA2, SLC25A24, SLC25A3, SLC25A5, SLC25A6, SLC38A6, SLC6A14, SLC7A5, SLIRP, SMIM26, SNHG19, SNHG6, SNRPB, SNRPD2, SNRPD3, SNRPE, SNRPF, SOD1, SPCS1, SPCS2P4, SRP14, SRP9, SSB,
STARD10, STARD7, STAT1, STRA13, SUB1, SULF2, TALDO1, TBCA, TCEAL4, TFPI2, TFRC, TIMMDC1, TKT, TMA7, TMED10, TMEM14A, TMEM14B, TMEM14C, TMEM167A, TMEM258, TMEM64, TOMM6, TOMM7, TPD52L1, TPI1,
TPM1, TPRKB, TRMT112, TRMT5, TUBA1B, TUBA1C, TUBB, TUBB3, TUBB4B, TXN, TXNDC5, TXNRD1, UBA52, UBE2C, UBE2S, UFC1, UFD1, UGDH, UQCR10, UQCRFS1, UQCRH, VDAC2, VKORC1, YBX1, YWHAG,
ZWINT

Down-regulated or lower (199):
ABCC3 ACADVL ACSL3 ACTB ACTG1 ADAR ATIC ATOSA ATP1B1 ATP6AP1 ATP6V0D1 B2M BAG1 BAMBI BASP1 BCAS2 BCAS3 BEX3 BPIFA1 BPIFA4P BPIFB1 BTG1 BZW2 CCND1 CD24
CD47 CD9 CDC37 CEACAM6 CEBPD CFB CLTC CLU COX6C CRABP2 CSDE1 CSNK2B CSTA CSTB CTBP2 CTSA CYP1B1 DHRS3 DKK1 DSP ECH1 EEF1A1 EEF1A1P9 EEF2 EEIG2
EIF5 ELF3 ENO1 EPAS1 ERMP1 ETFA FBP1 FTH1 FTH1P5 GABBR2 GATA3 GNAS GPRC5A GRN GSTM3 GTF2H2B GTF2IP1 H3-3B H3P6 HADHB HEATR6 HILPDA HLA-A HLA-B HLA-C
HMCN1 HNRNPA1P10 HSP90AA1 HSP90AB1 HSPA8 HUWE1 ID1 ID3 IGFBP2 IGFBP3 IGFBP5 ITGAV ITGB6 KRT18 KRT8 KRT80 KYNU LCN2 LGALS3 LITAF LOC100506847 LXN MALAT1 MIR21 MLPH
MRPS21 MT-ATP6 MT-CO1 MT-CO2 MT-ND4 MYL6 MYOF NACA4P NCOA3 NEAT1 NEDD9 NFKBIA NFKBIZ NQO1 NTN4 PABPC1 PABPC3 PGAM1 PHACTR2 PIK3R3 PNRC1 PPP3CA PPT1 PRDX1 PRKAR1A
PRSS8 PSAP PSMA6 RAB9A RAC1 RACK1 RASD1 RASEF REEP5 RHBDD2 RND1 RPL23A RPL30 RPL32 RPL34 RPL37A RPL39 RPL41 RPL7 RPLP0 RPS15A RPS17 RPS18 RPS2 RPS21
RPS23 RPS3A RPS4X S100A16 S100A8 S100A9 S100P S1PR3 SAT1 SCCPDH SCRN1 SDC4 SDCBP SEMA4C SERPINA3 SERPINH1 SH3YL1 SLC31A2 SLC35A1 SLC39A6 SOX4 STIP1 TAX1BP3 TFF1 TFF3
TGFBI TIMP3 TMC4 TMSB4X TNFRSF21 TOP2B TPT1 TRIM16 TRIM33 TSC22D3 TTC3 UBB UBC USP11 VAMP8 WFDC21P WWP1 YPEL5 YWHAB YWHAZ ZFAS1 ZFP36L2 ZG16B ZNF217
